# 6-azathymine-3987

Organism: Homo sapiens
Source: Harmonizome dataset CMAP Signatures of Differentially Expressed Genes for Small Molecules
Set type: small molecule perturbation
Association: gene-small molecule associations by differential expression of gene following small molecule perturbation
Measurement: gene expression by microarray

Increased expression (100):
- CLCA2 (chloride channel accessory 2)
- GSTT4 (glutathione S-transferase theta 4)
- ABCB9 (ATP binding cassette subfamily B member 9)
- CCT8 (chaperonin containing TCP1 subunit 8)
- DHODH (dihydroorotate dehydrogenase (quinone))
- FUZ (fuzzy planar cell polarity protein)
- TFCP2L1 (transcription factor CP2 like 1)
- HOXD10 (homeobox D10)
- TNIK (TRAF2 and NCK interacting kinase)
- ATP6V1G2 (ATPase H+ transporting V1 subunit G2)
- PRKCE (protein kinase C epsilon)
- HIRA (histone cell cycle regulator)
- AKAP7 (A-kinase anchoring protein 7)
- EXPH5 (exophilin 5)
- PHLDB1 (pleckstrin homology like domain family B member 1)
- PPARD (peroxisome proliferator activated receptor delta)
- SARDH (sarcosine dehydrogenase)
- IFT70A (intraflagellar transport 70A)
- FBXO40 (F-box protein 40)
- FAS (Fas cell surface death receptor)
- RASAL2 (RAS protein activator like 2)
- APOE (apolipoprotein E)
- AFF3 (ALF transcription elongation factor 3)
- DNASE1L3 (deoxyribonuclease 1L3)
- RIMS2 (regulating synaptic membrane exocytosis 2)
- ZNF385D (zinc finger protein 385D)
- THBS3 (thrombospondin 3)
- CASP8 (caspase 8)
- KLRD1 (killer cell lectin like receptor D1)
- DOK4 (docking protein 4)
- THBD (thrombomodulin)
- BEND5 (BEN domain containing 5)
- MYO15A (myosin XVA)
- GRIK5 (glutamate ionotropic receptor kainate type subunit 5)
- TNFAIP1 (TNF alpha induced protein 1)
- RASL11B (RAS like family 11 member B)
- FCER1G (Fc epsilon receptor Ig)
- AR (androgen receptor)
- RGS4 (regulator of G protein signaling 4)
- DST (dystonin)
- CSRNP3 (cysteine and serine rich nuclear protein 3)
- RHOBTB3 (Rho related BTB domain containing 3)
- COBL (cordon-bleu WH2 repeat protein)
- PTPN22 (protein tyrosine phosphatase non-receptor type 22)
- ACSM3 (acyl-CoA synthetase medium chain family member 3)
- CRYBG2 (crystallin beta-gamma domain containing 2)
- SCARB1 (scavenger receptor class B member 1)
- TXNRD3 (thioredoxin reductase 3)
- CCDC7 (coiled-coil domain containing 7)
- SERPINI2 (serpin family I member 2)
- DOCK9 (dedicator of cytokinesis 9)
- CIDEC (cell death inducing DFFA like effector c)
- MPZ (myelin protein zero)
- HTR1F (5-hydroxytryptamine receptor 1F)
- IL11 (interleukin 11)
- CACNG5 (calcium voltage-gated channel auxiliary subunit gamma 5)
- PDGFA (platelet derived growth factor subunit A)
- NRP2 (neuropilin 2)
- ACOT11 (acyl-CoA thioesterase 11)
- S1PR1 (sphingosine-1-phosphate receptor 1)
- ZNF224 (zinc finger protein 224)
- ATG10 (autophagy related 10)
- PRSS12 (serine protease 12)
- PLD1 (phospholipase D1)
- ETV1 (ETS variant transcription factor 1)
- XCR1 (X-C motif chemokine receptor 1)
- AAK1 (AP2 associated kinase 1)
- MAPK11 (mitogen-activated protein kinase 11)
- RAB11B (RAB11B, member RAS oncogene family)
- CEACAM6 (CEA cell adhesion molecule 6)
- ETV6 (ETS variant transcription factor 6)
- PI4K2A (phosphatidylinositol 4-kinase type 2 alpha)
- NOL10 (nucleolar protein 10)
- GK3 (glycerol kinase 3)
- EFNB3 (ephrin B3)
- PPP1R14D (protein phosphatase 1 regulatory inhibitor subunit 14D)
- PHEX (phosphate regulating endopeptidase X-linked)
- PAOX (polyamine oxidase)
- KDELR3 (KDEL endoplasmic reticulum protein retention receptor 3)
- TMEFF1 (transmembrane protein with EGF like and two follistatin like domains 1)
- PPP4R4 (protein phosphatase 4 regulatory subunit 4)
- PFKFB4 (6-phosphofructo-2-kinase/fructose-2,6-biphosphatase 4)
- SLC12A4 (solute carrier family 12 member 4)
- DTX2P1-UPK3BP1-PMS2P11 (DTX2P1-UPK3BP1-PMS2P11 readthrough, transcribed pseudogene)
- POU4F1 (POU class 4 homeobox 1)
- INPP4A (inositol polyphosphate-4-phosphatase type I A)
- SLC2A1 (solute carrier family 2 member 1)
- FGFR1 (fibroblast growth factor receptor 1)
- WNK1 (WNK lysine deficient protein kinase 1)
- ZNF24 (zinc finger protein 24)
- H4C4 (H4 clustered histone 4)
- RPS4Y1 (ribosomal protein S4 Y-linked 1)
- NFASC (neurofascin)
- MAGEA5P (MAGE family member A5, pseudogene)
- GAS2 (growth arrest specific 2)
- SYCP2 (synaptonemal complex protein 2)
- PAPPA2 (pappalysin 2)
- ADARB1 (adenosine deaminase RNA specific B1)
- DPF3 (double PHD fingers 3)
- RNGTT (RNA guanylyltransferase and 5'-phosphatase)

Decreased expression (98):
- ALOX12 (arachidonate 12-lipoxygenase, 12S type)
- ALPK1 (alpha kinase 1)
- APOC4 (apolipoprotein C4)
- B3GALT4 (beta-1,3-galactosyltransferase 4)
- CCDC198 (coiled-coil domain containing 198)
- CD68 (CD68 molecule)
- CDON (cell adhesion associated, oncogene regulated)
- CHI3L2 (chitinase 3 like 2)
- CPNE7 (copine 7)
- CPPED1 (calcineurin like phosphoesterase domain containing 1)
- DNAH17 (dynein axonemal heavy chain 17)
- DNM3 (dynamin 3)
- ELOVL4 (ELOVL fatty acid elongase 4)
- EPN1 (epsin 1)
- ERN2 (endoplasmic reticulum to nucleus signaling 2)
- EYA3 (EYA transcriptional coactivator and phosphatase 3)
- FAM120C (family with sequence similarity 120 member C)
- FLCN (folliculin)
- FLJ21369
- FPGS (folylpolyglutamate synthase)
- FRMPD1 (FERM and PDZ domain containing 1)
- FRS3 (fibroblast growth factor receptor substrate 3)
- GNA14 (G protein subunit alpha 14)
- GRAMD1C (GRAM domain containing 1C)
- GRAMD4 (GRAM domain containing 4)
- GRM4 (glutamate metabotropic receptor 4)
- GTF3C5 (general transcription factor IIIC subunit 5)
- GUCY1A2 (guanylate cyclase 1 soluble subunit alpha 2)
- H2BC11 (H2B clustered histone 11)
- H2BC15 (H2B clustered histone 15)
- HINFP (histone H4 transcription factor)
- HS1BP3 (HCLS1 binding protein 3)
- IFIT2 (interferon induced protein with tetratricopeptide repeats 2)
- IFNA17 (interferon alpha 17)
- IRAK4 (interleukin 1 receptor associated kinase 4)
- IRF7 (interferon regulatory factor 7)
- KDM8 (lysine demethylase 8 (putative))
- KLHL28 (kelch like family member 28)
- LMCD1 (LIM and cysteine rich domains 1)
- LMO7 (LIM domain 7)
- MBL1P (mannose binding lectin 1, pseudogene)
- MCTP2 (multiple C2 and transmembrane domain containing 2)
- METTL16 (methyltransferase 16, RNA N6-adenosine)
- MMP3 (matrix metallopeptidase 3)
- MNMIP1 (manchette microtubule inner protein 1)
- MRNIP (MRN complex interacting protein)
- MTA2 (metastasis associated 1 family member 2)
- MTNAP1 (mitochondrial nucleoid associated protein 1)
- MTSS2 (MTSS I-BAR domain containing 2)
- MUTYH (mutY DNA glycosylase)
- MYO1F (myosin IF)
- NAALAD2 (N-acetylated alpha-linked acidic dipeptidase 2)
- NACA2 (nascent polypeptide associated complex subunit alpha 2)
- NAG18
- NEAT1 (nuclear paraspeckle assembly transcript 1)
- ODF2 (outer dense fiber of sperm tails 2)
- OR2F1 (olfactory receptor family 2 subfamily F member 1)
- OSBP2 (oxysterol binding protein 2)
- OSMR (oncostatin M receptor)
- PAFAH1B2 (platelet activating factor acetylhydrolase 1b catalytic subunit 2)
- PAQR6 (progestin and adipoQ receptor family member 6)
- PARD6A (par-6 family cell polarity regulator alpha)
- PDK4 (pyruvate dehydrogenase kinase 4)
- PEX26 (peroxisomal biogenesis factor 26)
- PIP (prolactin induced protein)
- PKD1L1-AS1 (PKD1L1 antisense RNA 1)
- PMCHL1 (pro-melanin concentrating hormone like 1 (pseudogene))
- PRSS53 (serine protease 53)
- PWAR5 (Prader Willi/Angelman region RNA 5)
- QTRT1 (queuine tRNA-ribosyltransferase catalytic subunit 1)
- RABGGTA (Rab geranylgeranyltransferase subunit alpha)
- RAC3 (Rac family small GTPase 3)
- RGCC (regulator of cell cycle)
- RNF19A (ring finger protein 19A, RBR E3 ubiquitin protein ligase)
- SCUBE3 (signal peptide, CUB domain and EGF like domain containing 3)
- SIRAL2 (SIR2 antiphage like 2)
- SLAMF7 (SLAM family member 7)
- SLC16A6 (solute carrier family 16 member 6)
- SLC6A9 (solute carrier family 6 member 9)
- SLC9A2 (solute carrier family 9 member A2)
- SPATA1 (spermatogenesis associated 1)
- SREK1IP1 (SREK1 interacting protein 1)
- SSTR4 (somatostatin receptor 4)
- STAB2 (stabilin 2)
- STAG3L1 (STAG3 cohesin complex component like 1 (pseudogene))
- SULT1A2 (sulfotransferase family 1A member 2)
- SULT1B1 (sulfotransferase family 1B member 1)
- SYT17 (synaptotagmin 17)
- TAB1 (TGF-beta activated kinase 1 (MAP3K7) binding protein 1)
- TAGLN3 (transgelin 3)
- TEDC2 (tubulin epsilon and delta complex 2)
- TESPA1 (thymocyte expressed, positive selection associated 1)
- TIGD6 (tigger transposable element derived 6)
- TOP6BL (TOP6B like initiator of meiotic double strand breaks)
- TSNAXIP1 (translin associated factor X interacting protein 1)
- UBQLN4 (ubiquilin 4)
- WNT1 (Wnt family member 1)
- ZNF747 (zinc finger protein 747)
